Organism: Homo sapiens
Source: Enrichr library HDSigDB Human 2021
Set type: gene signatures collected for Huntington's disease research
Resource: https://www.hdinhd.org/

Genes (1763):
ANAPC2, APPBP2, OLFM3, QRSL1, APEX1, TMSB10, COL11A1, PIK3R1, IPO8, GSTM4, ZCCHC3, TXNDC15, ATP6AP1L, DMRTA1, UBE2H, KCNH6, SLC5A6, COX20, KDELR1, DGKA, SUGP1, CDH2, RUNX2, MYADM, TAF2,
TPP2, ANKRD49, TJP2, VPS28, ATAD2B, HK1, PVT1, CCDC126, B4GALT7, SDAD1, PRKAR1A, HIPK3, PGD, STRADA, LAD1, RNASEH2B, PLAGL1, STAG2, NCKAP5, GRID2, FRS2, PREPL, SLC45A3, TMEM117, DIAPH1,
INSM1, TRIM7, ROCK1, FLNC, GOLGA3, ZFAS1, POU4F1, SMCHD1, PRPS1, GRM8, XPO5, EIF1B, MECP2, NELL2, DLAT, SAV1, NAP1L3, TMEM186, EVI2A, CLCN3, TSEN15, LCMT2, PROB1, KLHL7, MARCKS,
ZWINT, ERCC3, GALNT4, PEA15, GPR173, PCNP, UHMK1, SNX16, AHI1, SRI, TBC1D9B, HEATR1, MYT1, MRO, NLGN3, NCOR1, ABCB10, PIGZ, CEP350, CBX8, PBX3, EDEM1, TDP1, PRMT2, TMEM62,
DHTKD1, LRRC41, NDRG3, TPD52L2, DUBR, PAK3, RAD51D, USP29, PPP6R3, NPY1R, ARHGAP26, SPMIP7, MORC4, SHMT2, BTF3, TCERG1, HEXIM2, PCDHGA3, ARHGEF18, ACBD3, WDFY3, NCK2, ZNF274, LRRTM4, HTRA3,
DSG1, ELAVL2, STXBP2, SLITRK5, LRP2BP, RBBP5, SKAP2, GFPT1, AARS1, SMPD1, SNX4, MED12, PRKAR2A, TRPV2, MLH3, SLC27A2, DCBLD1, CNTN1, TCP11L2, PITHD1, IFT80, ASH2L, BRD3, SCAPER, SNX22,
SRSF11, CUL5, TBPL1, SERTM2, SH3BP5, STK36, PPP2R3A, AATF, NAA16, KIZ, PCDHAC2, PHF6, GALNT16, DHDDS, ACOX3, DPP6, PKD1L3, PHF8, CDKN1C, ENPP3, VEZT, STMN2, CPEB3, TSPYL4, LYSMD1,
MFSD6, EIF2AK1, GDPD1, STX12, PRIM1, ATP5IF1, INTS2, DUS2, VSTM2A, SERAC1, PAN3, IFNGR2, SYP, DIS3L, DCK, COPG2, TLCD5, CDKL2, EIF1AX, ATP7A, CLDN34, MEG3, P2RX4, SPICE1, BBS1,
NAGK, SRP19, LONRF2, WDCP, RALYL, CERS4, SSR4, SNRNP48, B4GALT6, DUSP23, SQSTM1, GOSR1, CXXC4, CDO1, MARVELD1, SLC25A44, CDS2, LRATD1, KPNA2, PRICKLE2, NUP133, TTLL1, CATSPERE, TCTN3, PCDHGA9,
ONECUT1, RGMB, SULF2, POLR3A, GALNS, JTB, SLC22A15, CTC1, EHD3, BCL11A, RNASEL, PCDHB4, TMEM91, TMEM130, PNMA8A, HGSNAT, FAXC, NAT2, QSER1, GLRA2, RIMBP2, UROS, ARL5A, PCDHB2, ANKRD45,
TAPBPL, NBDY, FAM53C, SILC1, FLII, ZFP64, OTUD7B, CCDC85A, NHLRC2, ZDHHC2, URGCP, PRKRA, MAGI1, ANO2, FLOT1, ARID5B, EBPL, MYBL1, CSMD2, SYN3, PCDHGA1, GPR22, APMAP, PYURF, USP22,
MMAB, ZCCHC12, FGD4, CHDH, METTL27, PRRC2C, AGBL4, RMC1, PDE3A, POGLUT1, PRKDC, MAGI3, SLC2A14, WDR45B, TCEAL5, DZIP1, ZNF605, GTF2A1, KLHL14, TMEM196, PCDHB13, PRUNE1, TEDDM1, PPIA, XPNPEP1,
DCUN1D4, BCL2L13, CZIB, CLASP2, SMYD2, THRAP3, CFAP410, MPHOSPH6, DGKE, CHD9, UBE3A, HM13, GNL3L, ZNF322, ZNF207, OMG, TVP23A, ATAT1, TELO2, STT3A, ZNF618, JAM3, FAH, MYCBP2, RNPEP,
LARP1B, CYFIP1, SELENON, OXNAD1, PCDH11Y, SLC25A11, EMX2OS, SH3YL1, RDH14, CREBL2, TBCCD1, KIF21A, TCP11L1, SYTL2, HCN3, PTPRH, ERC2, FIRRE, PPIL1, EIF1AY, TRAPPC9, KDM6B, PEX11B, PCDHB15, PRRG3,
ARIH1, MCU, BPHL, RUFY1, GOT1, MAOA, VEZF1, ADGRL2, MBTPS2, HTR2C, DNAJC12, SNX1, SPRYD4, DCTN5, LMAN2L, SENP1, ZCCHC2, RNF123, PTPRR, FOXP4, DCDC2, S100B, GTPBP8, PCDHGA11, NEMF,
MTSS1, SNED1, FAM3A, TNFRSF9, WASHC5, CNNM3, CYP4X1, CIP2A, PNMA8C, IFNLR1, MTCP1, CYP27A1, RICTOR, NONO, CSNK1A1, PDE4D, BROX, PCDHB9, MDH2, PRDX2, GSPT2, F8, IFT22, AP3S2, SMIM24,
SLC2A3, CAND1, CORO1C, SOS1, TGFB1I1, MYL6B, SCML2, TGOLN2, MORF4L2, GDAP1L1, CACNA2D1, AIG1, TMEM150C, CEP164, PRKN, CEP97, RNF170, NT5C, NSUN4, SMOC1, NIM1K, TMEM245, LRRN3, CLVS2, PASK,
KIAA1958, AGAP1, CHD5, MAPK8IP2, PLPP2, FTO, XRCC5, PCM1, TYK2, ACAD9, PLEKHM3, GAREM2, PCDHA7, CCDC87, INCENP, PNMA3, NIPBL, CCDC32, PCDHB7, POC1B-GALNT4, ANO7, NR3C2, DPYSL3, APOL2, SLC9B2,
SCN3B, UNC45A, ZFAND6, CKLF, COL6A2, HSDL2, RBM41, ACOT9, DHRS4, ANAPC1, SNURF, GRIK4, PCDHGA10, FAM120B, NICN1, UBA5, ZNF136, SLCO4C1, ATP6AP1, SSH1, SFMBT2, SF3B2, LIG1, MARCHF1, ELOA,
LRRFIP1, GPD2, TMC3, SLC35F6, CCSER2, NAA25, MAP3K4, POU6F2, KCNH8, ZNF324B, TMEM177, ANKRD42, UST, STAT5B, VPS8, NUP107, OGT, CCDC88A, HCN1, PARP8, FNTA, LHFPL5, SV2A, ASF1A, TRAF6,
SMIM10L2A, CAST, ZNF174, PSMD11, TBC1D8B, MMADHC, SNUPN, ZC4H2, WDR24, CLGN, CD2BP2, ISL1, TRAPPC1, EMILIN2, ALDH1B1, PFN2, TMX4, ARFGAP3, E2F2, ATIC, TUBGCP3, ATP5MC1, KLC1, LMBR1, VASH1,
PXK, SULT2B1, TOP3A, NAP1L2, DHX37, NOM1, IPO9, COMMD3-BMI1, LAMA2, THADA, SELENOO, SON, RAB3GAP2, GNG11, ZNF516, EIF3D, XRCC2, PCDHB10, FARSB, TATDN3, CGAS, HHIP, PLA2G4A, ZER1, TIMP2,
AQP11, SERPINA3, GGH, ARFGEF2, SLC25A38, DGKG, EIF6, TRUB2, RPGRIP1L, SSPOP, NAT1, PRUNE2, SEC61A2, CLN3, SRGAP3, SOS2, STX16, CTSL, SNX12, FAF1, SLC39A11, MINDY1, RTL8A, PCDHA2, POLR2B,
MEST, CBX4, P2RX7, SLC36A4, EPM2A, ZNF333, FTSJ3, DSG2, ELMOD2, TRIP4, FGF1, FLOT2, MPDZ, TMSB15A, ASTN1, PAFAH1B2, BCAP31, FKBP14, RCAN3, FBXO28, SOD2, ZDHHC20, HOXD1, RASGRF1, INSYN2B,
PCBD2, RALGAPA1, KRT1, RIT2, STAM, LHFPL3, NUDCD3, AMD1, RNF26, PRIM2, NEK7, PABPN1, SLC16A14, RABEPK, BEND4, ISLR2, USP9X, NYAP2, RDH12, TMEM200A, CSRNP3, KIF7, RPL3, ERAP1, GART,
YWHAE, NSFL1C, SLC34A3, F8A1, ARSB, ZBTB6, SLC18B1, P2RY1, OSBPL5, ZNF358, TAF15, MAP2, UBXN4, RALGPS1, CMC4, CIBAR1, KIAA1328, MARCHF8, SLC25A51, ZNF841, SRP9, RUFY3, ZNF688, SF3A1, SGCB,
PCDH10, KPNA4, PRRC1, CLCN6, N4BP2, VCP, SNX21, FRY, YWHAG, CCDC71L, CDC73, GTF2E1, NPR2, TRAPPC13, TRIP12, STAMBPL1, FLT3LG, INTS10, KLHDC2, TRMT2B, COQ10A, SGPL1, SERINC1, ARMCX2, STAT1,
RP9, F8A3, BUB3, RBSN, SMIM10L2B, IL17RB, CORO7, FKBP1B, ATAD1, MRAP2, THOC2, CEP78, RIOK1, PTPN9, B3GALNT1, SEC23B, YDJC, TM9SF1, ANXA6, LSAMP, DSEL, DLG3, GSTCD, ATP6V1G2, MANF,
ARMH4, CREBBP, SLC6A15, DENND2B, HTR5A, TAOK3, CYP2J2, PIEZO2, EEF1AKMT4, EEF1A1P5, WDR59, ZNF629, TMEM178B, GPR85, ELL2, MDM4, CREB1, EXD2, OPRL1, THY1, GRB10, RNPS1, IRAK3, TEDDM2P, ARMCX3,
BMI1, PDCL, TSR2, WASHC4, SUV39H1, CDH10, FAM117B, SLC25A52, RBM43, PIK3IP1, MIR100HG, GALNT6, WARS1, PCDH19, SMIM10, EXPH5, TMPRSS5, DNTTIP1, PPFIA2, UBXN7, DPH3, FAHD2B, CD82, GPN3, PPOX,
ASL, FBXO34, DLEU7, KLHL35, SYT5, RINT1, IK, PCDHB14, SMIM30, ZNF488, PCDHA10, DMXL1, MIR22HG, TBC1D22B, ANKRD12, PCDHB11, TRIM66, TMUB1, LPCAT2, LURAP1, SYN1, ELP3, NAA10, PARP11, KIFBP,
CPOX, NELFB, RBFOX2, PSMD1, CNPY4, ATXN10, PHYH, NALCN, PCDHB16, CDADC1, PSTK, ZNF777, ZRSR2, POGLUT2, ZNF267, MAGED1, PRKAR1B, RAB22A, TMEM183BP, MRGPRE, TNPO3, ZNF704, TUBE1, PJA1, PCDH20,
HAS1, CDC25A, CAPNS2, TMX1, NIPSNAP2, NEO1, DHX57, SCCPDH, ALG2, USP11, FOLH1B, DIS3, RGS13, LYRM1, WDR1, IRF2, SERPINE1, ZDHHC21, SLITRK4, NDFIP1, UBA1, EXOC6B, LIMK2, GNAI1, DNAL1,
GDA, TMEM209, MARCHF2, RTN4IP1, TRA2A, EEF1A1, TMTC4, FAIM2, RBBP8, RABGAP1, WT1, AHCTF1, LAMC2, ST7, PPP1R3F, CLASP1, HMGN3, ERGIC3, ABCF2-H2BK1, BLOC1S3, HDAC1, GALNT10, RGS19, GEMIN7, FANCG,
PCDH15, CLCN4, DYRK1A, FBXO7, RNASEK, GFRA4, FAT1, ZNF383, SAMD14, ATL3, SOX11, REXO2, NIF3L1, UCKL1, IGSF10, GPRASP2, CNMD, MATN2, SAMD12, CPT1C, SS18, OTUB1, SHC1, GIGYF2, SMC2,
GDI1, LRRC55, BRI3BP, KMT5B, ZFAND2A, GAP43, UEVLD, CRACR2A, NDST3, RRM2B, B3GAT1, THYN1, KMT2C, MORF4L1, ANLN, ALG9, CEP170, SETX, TNFRSF11B, NKX2-2, PNMA2, TCOF1, CDKL1, SASS6, IGSF3,
PLPPR2, NOVA1, CAPZA1, DCLRE1B, TAF9B, DNAJC6, GPAT4, CCDC177, VWA5B2, ALOXE3, ARFGEF3, ZNF275, ZNF780A, ASNS, ANAPC5, ETV1, ZDBF2, VBP1, STUM, ZNF607, ZSCAN18, ENPP1, TMEM43, TAC1, PCDHA11,
RBMX, PIK3CG, GRIP1, PSAT1, CHKB, CCT6A, GPRASP1, ZNF551, DOCK9, GNE, CSE1L, IKZF2, ARPC5, DSCAML1, GPSM2, ABHD14B, CYB5R1, ZMPSTE24, SCAF11, MYO1C, WDR41, RGSL1, MGAT2, BEX3, ABCA8,
MID2, POFUT3, UPP2, ADAMTS6, SLC26A6, AHRR, ETS2, ITPRID2, MTA3, FSD1L, MYO16, SDHA, ZDHHC5, CHL1, DIPK2A, WDR27, GTF3C3, RNF135, STARD7, BCL7C, CHMP1B2P, MAN1B1, ZYX, USP39, HYAL2,
ACSL5, ILK, COMMD2, BBS7, WDSUB1, ATP6V0A1, RAB34, REL, RNF25, PRKACB, ASB8, USP47, ANKEF1, MARCKSL1, HEATR5B, VPS4A, MDN1, PPP6C, STIM1, ZNF592, PKIA, SIMC1, STXBP5, PEX19, CEP135,
FUOM, DPH3P1, KAT14, CETN2, SNX10, UPRT, APOL4, TMEM126B, PTPDC1, ERI2, UBE2L5, CACNA2D2, PRNP, PHF20, WIZ, USP9Y, BLCAP, COMMD7, HSD17B4, SUSD1, LNP1, CDH18, RTN3, TRAF4, FAM169A,
ATL1, STK24, SPC24, CDKL3, DIXDC1, GREB1L, MLLT11, METAP2, SRSF6, MAP3K7, RRAGA, TCEAL9, CNTN6, TMEM126A, ACY3, FBXO25, IREB2, GAS5, FSTL5, GPM6A, KDM5B, WDR43, TRPC7, CC2D1A, PLXNB3,
RAG1, C1QTNF6, SIN3B, GNG4, ZNF585B, GLRX, CDC23, AR, DBR1, GPKOW, DLG1, RASAL2, ZNF324, TRMT112, EP300, F8A2, ASCC2, DDC, ZNF711, HDAC6, BICD1, MGAT4C, FOLH1, ZNF7, CCS,
POU3F4, ZNF827, RTL8B, SMS, HSPA5, OXTR, FBXO10, ST6GALNAC6, USP34, EXOC7, CRB1, NFE2L3, OCRL, DHRS4L1, NUDT12, ZSCAN29, EDA2R, GKAP1, SLC22A17, KRABD5, PLEKHS1, FBXO21, LETM1, PRKAB2, MLIP,
MED30, ISOC1, TNKS, DHRS1, PELP1, RLIM, RPS6KA6, EIF4A2, OBI1, RNF43, GNG3, TMA16, TET2, NDE1, TET1, CMIP, ZFP37, HCRTR2, POLR3F, IMPDH2, SH3BGRL, NCEH1, ARMCX5, TSPAN6, PIM2,
ERN2, COL9A2, MAPDA, TNPO1, EHBP1, STXBP6, GOLPH3L, GPR17, KNDC1, ZNF585A, COPB1, MNAT1, PCYT1B, ARHGEF10, SLC37A3, SNRPN, STXBP5L, VDAC3, SORD, ATP10D, LRCH3, CDH15, AHCY, LSM3, MAGEE2,
MAN2B1, POGLUT3, ARMCX5-GPRASP2, GPR135, KLHL4, TIMM22, HHIPL1, TERF2, ENTPD4, ST7L, TSNAX, CTXN2, NHS, IARS2, MID1, COG5, DPYSL4, CAPNS1, NFXL1, SLCO5A1, IL12RB1, FAM185A, KLHDC10, EMD, FAM3C,
HUWE1, LCP1, TAF4B, ZFTA, ARMCX1, NUDT6, PPP1R12B, KLHL27, ZFHX4, CBR1, MEG8, LAMP5, NPHP1, KAZALD1, LBH, PLK4, RAD51AP1, SIRAL2, PPP1R3E, NET1, PLAA, TMTC1, DEDD2, CCDC148, EIF4G3,
BPTF, STRIP1, AIFM2, GTF3C6, EYA1, EXOSC2, ABCA7, POLR3K, PPP2R5E, PCDHB12, EIF2AK4, ABCA1, DNAJC15, SLC12A6, NCOA2, SND1, CCL27, ZNF836, PABPC4, RBM27, NUP155, EOLA1, APOL1, ZNF205, GLB1,
DCBLD2, MSRB2, TRIM32, PLEKHA1, GBF1, SLC35E3, ROGDI, SNRNP70, ASB18, LONRF3, LPP, ITGAV, FAHD2A, TUSC1, SLC12A2, ZNF23, CYBC1, TMED8, HSPA13, SUSD4, SEC22C, HNMT, BBX, PCSK1, REEP3,
QARS1, ECHDC2, POGZ, ATXN7L1, APH1B, NIPSNAP1, PCDHA8, CNTRL, TMTC2, GPR101, NPAT, SLIT2, TTC9C, GLE1, PCNX4, NUDT13, SLC35G2, MTRR, MEIS1, DDIAS, RIOK2, LUC7L3, CNTNAP2, SLC39A6, HNRNPH2,
INTS8, UTP20, ACVR2A, CHD6, ANXA7, EID1, KRT20, KIF16B, KLHL9, LCA5, NMT1, XPOT, LPIN2, DOP1A, LANCL2, NDC1, SFPQ, COPA, ZNF354C, CRYZ, WRNIP1, TXNDC16, TBKBP1, FADD, FBL,
PHF2, ATP11A, GNAQ, ERC1, DLG5, ZKSCAN5, LEMD3, TOPBP1, TNFRSF13C, MNT, APOD, TNRC6B, HGS, ALKBH8, FBXO44, MAP2K4, KLHL12, KCNQ1OT1, SLC5A5, PCDHA6, MAGED2, FAM32A, CBLB, KLHL20, SPCS3,
EPM2AIP1, USP13, SNAP47, KLHL1, AKR1A1, STARD13, LNPEP, SUPV3L1, PEX1, HARS2, DPYSL5, RPA1, ZNF780B, BPNT1, RRAGB, PRKCQ, KLHL11, NFYA, SCG5, TNNT2, KANSL1, CSNK1D, ARMCX6, PCDHB3, MED24,
ECE2, HJURP, PAFAH1B1, ABCB4, CD163, ABCF2, SURF1, AGK, NFE2L2, ARL5C, USPL1, CDH19, NKX2-8, BAG2, STN1, LTK, CTSV, CEND1, GRHPR, SMIM10L1, ACIN1, AP3D1, SEMA3D, TMEM144, RAD18,
DACH2, YWHAQ, PHACTR4, DNAJC18, ZC2HC1A, CMAS, ARL10, ROBO1, TUBGCP2, ZNF335, BMERB1, ZNF804B, ASXL3, RNF168, PSME1, ZNF557, PNPO, UBR3, PLRG1, CTR9, PCCB, IL13RA1, HERC3, HSD17B11, PIGU,
SAMHD1, ZFP30, ATRX, NR1D2, SLIT1, DEGS1, ASB13, EFEMP2, SLC6A1, MSL3, TEKT5, TEX9, UBE2T, ATP6V1B2, ZC3HAV1, EOLA2, DPP10, UBLCP1, NOP14, SYT4, MAGEE1, LGI1, TMEM101, PLCXD2, RDH11,
HEXIM1, SMIM36, CAPRIN2, PTPRE, GPR149, COL25A1, PCDHB6, GMPS, ELOVL4, ZNF25, EIF3A, NOL3, TPRG1L, GLYR1, BAZ2B, CCAR1, MAP7D2, GTF2F1, ARID2, MACROD1, PCDHA4, PAF1, FNDC3A, CCDC9B, CLIP3,
TUBD1, RTL8C, CASTOR3P, RAB9B, PSMC4, OS9, TCTN2, PSMB7, CDIP1, MRPL39, NF1, PPIP5K2, DUSP16, TBCB, ZYG11B, WDR6, MRI1, ATE1, GAPVD1, NEXMIF, SMYD4, PHIP, FABP3, RBM3, TCEAL3,
SUPT20H, VPS37D, DGCR2, TMEM150A, PCDHGB1, RASSF8, UBA2, MBIP, BRMS1L, TRPC4, MINAR1, KAT2B, GGACT, AMACR, ARMCX4, PTGS1, CASK, NUP93, CLDN14, DUSP15, TRIP11, CCDC82, LIPE, SPINT2, RDX,
CUL7, CREB3L2, SLC25A13, MRRF, CNRIP1, ZNF483, TP53I11, MESD, OGFOD1, CCT4, RHOBTB3, TMEM9, UBE2L3, ALDH3A2, XPA, TMEM268, MSRB3, RAB2B, BEX2, TMC6, TMPPE, GPD1L, STRIP2, POLR1A, TWSG1,
SAT2, ELAVL3, NOA1, RBM11, CCDC50, SLC9A7, CAMSAP3, ZNF880, UBE2E1, SLC10A7, ENPP6, GAA, DNM1L, ACTR10, APOL3, GUF1, NOP16, POLR2A, DYNC1H1, ZRSR2P1, CYS1, SCAF4, CHMP1B, DSP, SREK1,
MTOR, ATXN3, PRMT5, APAF1, BIVM, ENDOG, XPO1, HNF1B, ACAD11, TWF1, BCAS3, PID1, TMEM154, NTS, GABRA1, VPS35L, NUDT1, RAB21, PCDHB5, WSB1, VAC14, TULP4, TMEM183A, KBTBD7, SAP130,
TSPAN15, THNSL1, ATCAY, UBR2, IDS, FASTKD1, FKBP15, NINJ1, YPEL4, VWA5A, MFN1, ZNF512, PRPSAP1, MOB3A, RPL7L1, CHAMP1, DEF8, CASTOR2, TERT, CCDC39, EID2B, JMJD4, PYGO1, UNC13B, TOMM34,
PSPC1, MTUS1, ZCCHC18, PCDHA9, SLC7A6, SLC25A36, GSTO1, VILL, GPR161, HARS1, AFF4, SDR42E1, SCFD1, NR1D1, PLXNA3, EPRS1, POT1, AIDA, SMARCA2, RACGAP1, SLITRK3, FYCO1, ADSS1, MORN4, PCDHGA2,
GGCX, RFX5, CTPS2, SLC38A7, FAF2, SLC9A6, HMGXB3, CITED2, PSME2, ERCC8, LINC01089, PCDHB8, CTTN, PCDHA5, RPTOR, SUPT3H, GULP1, CD200, SYNE3, ZNF558, ERLEC1, WWP2, NSUN7, PRELID3B, FAAH,
LIN9, CHD3, PSMD6, TGS1, POFUT1, ELP2, HES6, CISD3, METTL5, VMAC, POLR2M, ACP2, IFT54, DICER1, AHSA2P, ABHD1, ZGRF1, NDST4, ASXL1, HPS6, CGRRF1, LETM2, DDX5, MVB12B, TIA1,
TMEM74, DCTN4, LLPH, ATG16L2, STX17, FGFR4, USP54, PBRM1, STX7, STX18, PRAF2, EBP, MIA3, TRIM26, LIN28B, YIPF2, PCGF2, MON2, BSCL2, NFYC, STIMATE, ONECUT2, HMCES, ZNF251, TCF12,
RESF1, SIRT2, DCX, NT5C2, PCDH11X, KCNG1, ZBTB7C, TRIQK, MAMLD1, PTPRO, SLC66A3, SENP6, SCN9A, KIF26B, IDH3A, PCDHGA4, QSOX1, ATP6V1A, BEX1, CHUK, DHRS4L2, FIBIN, TPBG, CARHSP1, DCAF5,
PDHA1, CD99L2, GABRG2, FYB2, GPI, PDHA2, TRAP1, FAM219B, TAGAP, EXOG, TMEM59L, ZNF248, CEP120, GLTP, EYA4, PDGFC, SYCP2L, MAX, BRINP3, MBLAC2, CLCN7, GNPTAB, HOOK2, LRRN1, ANKFY1,
NIPAL3, PLPBP, DMXL2, COQ3, TCEA2, SRPRB, SLC1A6, ZDHHC16, TOGARAM1, GCSH, ANXA9, PHLPP2, ENAH

Gene set: Genes Up-Regulated In The Striatum Of zQ175 Neo- Mice Vs WT GSE123657
Study: GSE123657
